Organism: Mus musculus (genes given as human orthologs)
Source: ChEA3 benchmark signatures
Content: genes that go down after a single transcription factor is knocked out, knocked down or overexpressed (GEO study)

Genes (238):
H2BC27P, CFP, BCO1, PECAM1, SLC1A2, LBP, IRF1, ASIC2, NFKBIZ, VSIG4, ULK1, CD84, RAPGEF4, XYLT2, MT1A, ETFDH, FBLN2, APIP, HMGCS1, MIF4GD, LAIR1, GBP6, INO80B, CSRP3, GPCPD1,
CELA1, TM7SF2, LTBR, ARFGAP1, PLA2G7, TYROBP, HNRNPL, USP18, MSH4, FOLR2, STEAP4, CXCL1, FCER1G, BSDC1, PLBD1, ADGRE1, ELMO3, SGK2, TNS2, TBCEL, CORO1B, PLEKHB2, SLC15A4, SEC24D, GADD45G,
MVD, FABP5, CD53, CCDC25, ABCB4, SEL1L3, SLC22A1, MMD, SELENBP1, IFIT1, SLC25A25, ACOX3, IL1R1, FERMT2, STK25, TIFA, LIPG, INHBE, TMEM97, CISH, TRIB3, SLC4A4, SAA4, DCAKD, RAD51B,
GNE, ANXA5, MT2A, OIT3, FDFT1, ATRIP, ZFP30, HSD17B7, PPP1R14A, FARP2, RPS6KB2, INCA1, GUK1, CHPF2, GNPDA1, ICAM1, MME, HMOX1, LDB3, CYP7B1, LDHA, GINM1, LHPP, TMCO6, MCCC1,
ECI2, HOPX, GAS5, FABP2, GLUL, ADA, MSMO1, IRS2, CYP8B1, FGF21, C1QB, PEX19, GPS1, LUM, HSD17B2, TRIM24, SEC31A, SAA3P, IFIT3, DEDD2, BDH1, CCNK, PPM1M, CRELD2, FRG1,
MOV10, AADAC, PDE4B, UCK1, SLC39A4, SRA1, CD300LD, RRAD, FAM114A1, NPR2, BAX, NR1D1, SLC39A11, TMEM214, FBXO2, C1QC, BST2, MVK, JUNB, PLA2G12B, TSPAN7, ARL2BP, MOCOS, ST6GAL1, RNF10,
SEC23B, TOMM40L, AADAT, BHMT, LY86, KMO, SRGAP1, TTPA, GSTT1, TIE1, PNPLA7, SERPINE1, FYRD1, TMEM121, RHBG, SUSD4, LY6D, CD163, AMY1A, MYO9B, MYOM2, THRSP, LGALS3BP, SRPX, METTL27,
DBP, TUBB3, VIPR1, PSMB9, MGMT, RBKS, MDK, CLEC4F, DMGDH, MRPL55, TALDO1, HSD17B12, METTL23, PTPRN, ELOVL3, SPP2, SEC13, F11, RND3, BCAT2, CXCL14, ALAS2, MAP7D1, PDCD1, ARPC5,
IKBKE, AMHR2, GSTM2, NME7, FARP1, PLAC8, DIO1, SMAGP, CLDN14, MANF, ATOX1, ADTRP, EYA2, SQLE, DCT, ATF5, AGRP, CLDN2, FBXO21, ARHGEF10, FCGR2B, VAT1, TNFAIP3, DGKA, LGMN,
GMPPB, TMEM140, STAB2, CD5L, MCTS2, NR1I3, RAB30, ULK2, PPP1R3C, SLC15A3, HSD17B13, PFN2, TIPE1

Experiment: NR1I3 KNOCKIN MOUSE GSE40120 CREEDSID GENE 3068 DOWN
